Afatinib_SW 1271
Homo sapiens, Harmonizome dataset Tahoe Therapeutics Tahoe 100M Perturbation Atlas

Afatinib perturbation in SW 1271 cell line (Tahoe Therapeutics)

Set type: drug perturbation
Association: gene-drug perturbation associations by differential expression of gene following drug perturbation
Measurement: gene expression by RNA-seq

Increased expression (100):
HSP90AB1, FTH1, FNDC3B, PKM, ENO1, HSP90AA1, LOC102724023, NPM1, RPL4, ZNF292, ZFAND3, EEF2, IMMP2L, ANO6, PCBP2, RORA, HSPD1, KTN1, TXNIP, SRRM2, RTN4, RPS12, EIF4G1, MBNL2, KIAA1958,
SET, ATP6V1A, NFE2L1, CUL5, RALGAPA2, JMJD1C, RPS3, BAZ2B, NAP1L1, MPP2, BICD1, BHLHE40, NPTN, AXL, SVIL, PPP1R12A, ABL1, PLOD2, DGKD, GOLIM4, TPI1, CDCP1, MSI2, NFE2L2, MACROD2,
BBS9, PABPC1, CCT5, SLC25A3, RNF145, PHF21A, PPP1R15A, RNF24, SLC38A2, TGFBR2, STAT3, BNIP3L, UST, PPIG, RPL37A, SIN3A, PRKD1, RPL23, AHR, PNISR, YWHAE, BRD4, EXOC4, TNIP1, AKAP11,
RPS17, RPL17-C18orf32, ERGIC3, PA2G4, OSBPL9, TTC1, GPRC5A, ATF3, CWC15, HECTD4, SNX2, INTS13, RACK1, DDX6, ROCK1, GARS1, HSDL2, RBM26, CRY1, DSTN, ANKRD28, SMC1A, ANP32A, SMAD3, FEM1B

Decreased expression (100):
- HSP90B1 (heat shock protein 90 beta family member 1)
- ZC3HAV1 (zinc finger CCCH-type containing, antiviral 1)
- PHLDB2 (pleckstrin homology like domain family B member 2)
- GAPDH (glyceraldehyde-3-phosphate dehydrogenase)
- PALM2AKAP2 (PALM2 and AKAP2 fusion)
- TMSB10 (thymosin beta 10)
- HSPA5 (heat shock protein family A (Hsp70) member 5)
- HMGA2 (high mobility group AT-hook 2)
- ATM (ATM serine/threonine kinase)
- GOLGA4 (golgin A4)
- POTEF (POTE ankyrin domain family member F)
- COPB1 (coat protein complex I subunit beta 1)
- N4BP2L2 (NEDD4 binding protein 2 like 2)
- SPAG9 (sperm associated antigen 9)
- KCNMA1 (potassium calcium-activated channel subfamily M alpha 1)
- SAMD4A (sterile alpha motif domain containing 4A)
- HNRNPA2B1 (heterogeneous nuclear ribonucleoprotein A2/B1)
- RIGI (RNA sensor RIG-I)
- PCNX4 (pecanex 4)
- TPT1 (tumor protein, translationally-controlled 1)
- CD55 (CD55 molecule (Cromer blood group))
- LDHA (lactate dehydrogenase A)
- TAS2R14 (taste 2 receptor member 14)
- ANKHD1 (ankyrin repeat and KH domain containing 1)
- BIRC6 (baculoviral IAP repeat containing 6)
- DOCK4 (dedicator of cytokinesis 4)
- AP3B1 (adaptor related protein complex 3 subunit beta 1)
- RAB7A (RAB7A, member RAS oncogene family)
- CDH4 (cadherin 4)
- NEDD4L (NEDD4 like E3 ubiquitin protein ligase)
- MTHFD1L (methylenetetrahydrofolate dehydrogenase (NADP+ dependent) 1 like)
- ARHGAP5 (Rho GTPase activating protein 5)
- PTMA (prothymosin alpha)
- RALY (RALY heterogeneous nuclear ribonucleoprotein)
- VCL (vinculin)
- RABGEF1 (RAB guanine nucleotide exchange factor 1)
- IARS1 (isoleucyl-tRNA synthetase 1)
- AKAP13 (A-kinase anchoring protein 13)
- GOLGA3 (golgin A3)
- TANC2 (tetratricopeptide repeat, ankyrin repeat and coiled-coil containing 2)
- ELOF1 (elongation factor 1)
- NDRG1 (N-myc downstream regulated 1)
- KPNA4 (karyopherin subunit alpha 4)
- SRGAP1 (SLIT-ROBO Rho GTPase activating protein 1)
- NALCN (sodium leak channel, non-selective)
- SMURF2 (SMAD specific E3 ubiquitin protein ligase 2)
- GNAS (GNAS complex locus)
- GPC6 (glypican 6)
- TPX2 (TPX2 microtubule nucleation factor)
- CLINT1 (clathrin interactor 1)
- ZEB1 (zinc finger E-box binding homeobox 1)
- PDCD6IP (programmed cell death 6 interacting protein)
- RAI14 (retinoic acid induced 14)
- SDC4 (syndecan 4)
- MACF1 (microtubule actin crosslinking factor 1)
- CBFA2T2 (CBFA2/RUNX1 partner transcriptional co-repressor 2)
- MON2 (MON2 regulator of endosome-to-Golgi trafficking)
- DNER (delta/notch like EGF repeat containing)
- MAPKAP1 (MAPK associated protein 1)
- GBE1 (1,4-alpha-glucan branching enzyme 1)
- NSD2 (nuclear receptor binding SET domain protein 2)
- TPM4 (tropomyosin 4)
- DPYD (dihydropyrimidine dehydrogenase)
- PICALM (phosphatidylinositol binding clathrin assembly protein)
- WARS1 (tryptophanyl-tRNA synthetase 1)
- ITCH (itchy E3 ubiquitin protein ligase)
- FUS (FUS DNA/RNA binding protein)
- PPP6R3 (protein phosphatase 6 regulatory subunit 3)
- IGFBP3 (insulin like growth factor binding protein 3)
- RBM39 (RNA binding motif protein 39)
- ABL2 (ABL proto-oncogene 2, non-receptor tyrosine kinase)
- ZC3H13 (zinc finger CCCH-type containing 13)
- PIBF1 (progesterone immunomodulatory binding factor 1)
- STARD13 (StAR related lipid transfer domain containing 13)
- NF1 (neurofibromin 1)
- SETX (senataxin)
- SNX14 (sorting nexin 14)
- DTNA (dystrobrevin alpha)
- HILPDA (hypoxia inducible lipid droplet associated)
- COPB2 (coat protein complex I subunit beta 2)
- HNRNPK (heterogeneous nuclear ribonucleoprotein K)
- SOD2 (superoxide dismutase 2)
- ATG7 (autophagy related 7)
- ERBIN (erbb2 interacting protein)
- SDCCAG8 (SHH signaling and ciliogenesis regulator SDCCAG8)
- SMURF1 (SMAD specific E3 ubiquitin protein ligase 1)
- FRMD6 (FERM domain containing 6)
- AP2B1 (adaptor related protein complex 2 subunit beta 1)
- SETD5 (SET domain containing 5)
- UACA (uveal autoantigen with coiled-coil domains and ankyrin repeats)
- TMEM263 (transmembrane protein 263)
- GFPT1 (glutamine--fructose-6-phosphate transaminase 1)
- FNIP1 (folliculin interacting protein 1)
- FBXO11 (F-box protein 11)
- MAP4K4 (mitogen-activated protein kinase kinase kinase kinase 4)
- RAB1A (RAB1A, member RAS oncogene family)
- USP34 (ubiquitin specific peptidase 34)
- AKAP10 (A-kinase anchoring protein 10)
- CALU (calumenin)
- ERC1 (ELKS/RAB6-interacting/CAST family member 1)
